# CCNH

Organism: Homo sapiens
Source: Harmonizome dataset LINCS L1000 CMAP CRISPR Knockout Consensus Signatures
Set type: gene perturbation
Association: gene-gene associations by differential expression of gene A following perturbation of gene B
Measurement: gene expression by L1000 assay

cyclin H. The protein encoded by this gene belongs to the highly conserved cyclin family, whose members are characterized by a dramatic periodicity in protein abundance through the cell cycle. Cyclins function as regulators of CDK kinases. Different cyclins exhibit distinct expression and degradation patterns which contribute to the temporal coordination of each mitotic event. This cyclin forms a complex with CDK7 kinase and ring finger protein MAT1. The kinase complex is able to phosphorylate CDK2 and CDC2 kinases, thus functions as a CDK-activating kinase (CAK). This cyclin and its kinase partner are components of TFIIH, as well as RNA polymerase II protein complexes. They participate in two different transcriptional regulation processes, suggesting an important link between basal transcription control and the cell cycle machinery. A pseudogene of this gene is found on chromosome 4. Alternate splicing results in multiple transcript variants.[provided by RefSeq, Nov 2010] (NCBI Entrez Gene Database, 902)

Increased expression (248):
PALLD, MT1E, TM4SF1, PLS3, SFRP4, CADM1, MXRA7, MAGEA3, S100A8, H2BC12, AMIGO2, CCNA2, BAG2, FEZ1, CFI, GBP2, AEBP1, GALNT1, H2AC6, LAMB1, CCN2, MT2A, WWTR1, MT1H, BAMBI,
LAMP5, SFRP1, IL32, GATA6, MT1HL1, LTBP2, BTG2, RAB29, LUM, C1S, LXN, SERPINE2, TBX3, ACTA2, DPYSL3, DHRS2, PPP1R3C, IFI6, PRSS3, SVIL, GSDME, PEG10, MICAL2, IL13RA2, PDIA3,
MT1X, SCPEP1, NUPR1, HNMT, ARL6IP5, PLBD1, DSC2, NEAT1, FNDC3B, H2BC5, DOCK4, CTSB, SGCE, DRAM1, WASHC4, COMT, ADAM10, TRIM22, SCARB2, HOPX, GUCY2C, HSPB8, FAIM, HTRA1, IFI44L,
RBM34, SLC18A1, RHOB, CD58, GOLIM4, FLRT3, MAOB, GPM6B, GSTM3, NEK7, TP53I3, LEF1, BGN, RIN2, ATP9A, VLDLR, MT1F, SMARCA1, TGM2, NAV2, COL14A1, CAPRIN1, DSG2, XAF1, GNAS,
PGGHG, CD70, ATP6V1C1, MINK1, ABLIM1, RALBP1, LRRC17, SIDT2, COL5A2, STK38L, TNNC1, PEBP1, GALNT3, GPRC5A, MYBPC1, DKK3, DNAJA3, BLNK, PLEKHA5, CAPN3, SNAP23, FZD6, TJP2, LGALS1, MT1G,
PCMTD2, NDRG1, QPRT, COL4A1, ABAT, PLAU, SERPINA5, RFTN1, FAS, SLC30A1, C1R, STK38, PHYH, PTGIS, CTSZ, ENTPD4, SMURF2, RNF128, FSTL1, IGF2R, GSTA4, ENAH, SPATS2L, S100A10, CSRP2,
GATM, ATP6V1D, ANXA2, GALNT7, KDM5A, HSD17B6, PLXNB2, IGF2BP3, EIF2S3, CREB3L2, SAMD9, ANXA2P2, VNN1, TPM2, GOLGA8A, SRPX, CALD1, MYL6B, RAB23, ACOT9, CHI3L2, CEACAM6, NT5E, RNASET2, OSBPL9,
ZDHHC6, CHPT1, CCNG2, VEGFC, IL1B, PDLIM2, CDH11, CD55, MTUS1, DCN, ANK2, SLC2A6, NEK9, RGS4, SORD, MGP, GALNT2, GBP1, VPS28, TCAF1, GNPTAB, AKAP12, MFSD1, ADAM19, SLC20A1,
ID4, RHOBTB3, WLS, SLC2A10, SOBP, LY96, RAI14, MXI1, QSOX1, ADCY7, SLC31A2, HACD1, ASAH1, MAGEA12, MYH10, SERPINB5, LIPG, RALGDS, ANOS1, THBS2, PCTP, CXCL13, MARCKSL1, CSGALNACT1, RRAGD,
MYOF, ADAMTS1, TCF7L2, TSPAN8, TSLIG3A, IGF1R, CDKN1A, NDRG4, RCBTB2, NCALD, ID3, FN1, HK2, COL6A1, ARHGEF3, ATP10D, SH3GLB1, CAVIN3, NCOA4, ZBTB20, ZMAT3, ITGAV, KIF5B

Decreased expression (249):
CCNH, KIF20A, RGCC, AQP3, TFF1, CA2, PCK1, OLFM1, UCP2, CYP1B1, CRABP2, DUSP2, ZNF395, FCGBP, PFKFB3, ZNF331, MMP10, PIP, PRG2, MUC16, SPC25, WFDC2, ENPEP, SPRED2, FABP6,
TSPYL5, ORC1, AGTR1, CD36, FBL, LTF, ESR1, NPTX2, MRPS2, MYBL2, NR4A2, NPY1R, NELL2, SNRPB, PELI1, RPA3, CDCA4, RTN1, CDC25C, MUC2, CHST1, SNRPA, NRGN, CCNB2, KRT15,
TNFAIP8, CD40, UGT2B28, AKR1C2, SPRY1, RNASEH2A, CALML3, PDE2A, PIMREG, EMX2, STC2, PCSK1, TUBA4A, FOXG1, ELANE, AKR1C1, SCGB1D2, BIRC5, GRIA2, MCF2L, HJURP, ITGB3BP, COXFA4L2, CCNB1, SLC3A1,
DLGAP5, KCNE4, SCGB2A2, IGFBP2, CKS1B, MMP9, CHEK2, RPS14P3, FCER1A, HOXB2, CALML4, CDKN3, PHACTR1, KLK6, TECR, COMMD10, CEACAM8, EIF3K, GINS2, SIVA1, DCLK1, CHD1, PUF60, DHFR, PDZK1,
ADIPOQ, H1-10, NOVA1, DGKZ, CDT1, PAFAH1B3, LY6E, TIMP4, HADHA, CPB1, BTG3, PTGS2, ST14, HNRNPAB, CP, MMP3, CTSG, ARRB2, TFF3, PRKAR2B, ANAPC15, TK1, HOXD1, FBXO5, U2AF1,
RRP12, NHP2, SORBS1, CLC, ERAP1, SSBP2, RPS5, NTS, ENO2, CXADR, TRMT5, PRTN3, MRPL22, ALDH3A1, HP, CD1E, SPINK5, SPON1, ASRGL1, E2F2, ZCCHC10, ETF1, HIGD2A, CD52, APLP1,
MUC5B, CNR1, USP1, SST, PER3, SLC2A3, P4HTM, MAST4, PTGER3, WDR74, CDCA3, PASK, CYTIP, PIERCE1, FZD7, OXTR, BEX4, SCGB2A1, SPINT2, TGFBI, SHMT2, CTDSPL, SELENOP, CDCA8, DHPS,
YKT6, LIG1, FZD10, SEMA3F, PTTG1, CYBA, PMF1, OIP5, DCTD, DDX39A, ITM2A, JADE2, RUVBL1, NVL, EPHX2, EREG, LY6H, NSA2, ZIC1, TPH1, FCRL2, GUCY1B1, RUNX3, TACC3, ARB2A,
SUMO3, MAN2A1, CLCA4, TAC1, DBF4, FXYD2, MIS18A, SLC37A4, ADGRG2, TMEM39B, PLK1, KCNK3, CYP4B1, NXT1, PCP4, SLCO4C1, MRPS27, NME1, CA12, NEIL3, CIDEA, UBE2C, COA1, SHMT1, KLF11,
ADH1B, SLC25A6, NQO2, GPR183, PGAM1, DHRS11, CALML5, SPRY2, PCNA, MGLL, TMSB15A, RLN2, AURKB, UBE2G2, CXCL14, PDE9A, EPHX1, ANKHD1, DEFA4, EFNA5, CLCA1, PER2, GTSE1, KLK8

Link: https://ncbi.nlm.nih.gov/gene/902
